Set: PRDX5
Species: Homo sapiens
Database: Harmonizome dataset LINCS L1000 CMAP CRISPR Knockout Consensus Signatures
Description: peroxiredoxin 5. This gene encodes a member of the peroxiredoxin family of antioxidant enzymes, which reduce hydrogen peroxide and alkyl hydroperoxides. The encoded protein may play an antioxidant protective role in different tissues under normal conditions and during inflammatory processes. This protein interacts with peroxisome receptor 1. The crystal structure of this protein in its reduced form has been resolved to 1.5 angstrom resolution. This gene uses alternate in-frame translation initiation sites to generate mitochondrial or peroxisomal/cytoplasmic forms. Three transcript variants encoding distinct isoforms have been identified for this gene. [provided by RefSeq, Jul 2008] (NCBI Entrez Gene Database, 25824)
Link: https://ncbi.nlm.nih.gov/gene/25824
Set type: gene perturbation
Association: gene-gene associations by differential expression of gene A following perturbation of gene B
Measurement: gene expression by L1000 assay

Increased expression (250):
RPS4Y1, TUBB2A, REG1A, CSTA, LSM5, SLC6A8, ALDH1A1, KLK6, SPON2, PROM1, S100A9, CXCL1, CDH1, CHMP4A, CCL20, SPARCL1, SLC5A6, ASRGL1, COXFA4L2, SLC4A4, SERPINF1, SERPINB9, OPHN1, TLCD3A, TFRC,
DEFB1, MYRF, GPX2, KCNJ2, TFF1, GALC, VEGFA, CYP4B1, KLK8, BIRC3, LYZ, FZD5, H1-2, KRT19, WFDC2, ADIRF, KLK10, GRB7, RNASET2, OLFM4, HSPA1A, STC1, FABP6, WFDC1, HSPA2,
PPP1R3C, COL15A1, ENPP2, HIRA, CST6, HOMER2, NMU, KLK11, CD93, LBH, IGFBP2, FCGBP, S100A7, TMC5, STEAP1, COX7A1, LCN2, ADAMTS1, P3H2, VWF, MCAM, TBX2, GJA1, DHRS3, S100A8,
EPHX1, COL18A1, RNH1, SLC3A1, NEBL, JUP, CHP1, TPPP3, AKR1C3, GCNT3, NPEPL1, MTUS1, NFKBIE, NPR1, SCD5, AKR1B10, SLC25A1, LPAR6, C14orf132, XCL1, PDZK1IP1, HSD11B2, PCDH17, PIR, TSPAN8,
NOTCH3, TMPRSS4, CXCL5, RASGRP1, EEF1A2, CTSH, EIF5A, ACP3, PRUNE2, GABRE, AKAP12, IDH2, CAMK2N1, REG3A, ALDH3A1, SLC24A3, RIPK4, REG1B, CFD, PLK1, ZNF423, RGS5, TGFBI, DEPP1, MMP3,
HLA-DQA1, ENPEP, S100A14, CRYAB, BCAT2, KLK3, AHNAK2, SHTN1, PRAME, STK39, LAMA4, CX3CL1, MATN2, TOX3, SELENBP1, EGLN3, EMX2, ITIH5, CAV2, LY6D, SERPINA1, FGB, LAMP3, LGALS4, JUND,
ACKR3, TBC1D31, PPDPF, ALDH1A2, TJP3, PLVAP, COL21A1, TGM2, PTGER4, BID, OGDH, COL6A2, ATP6V0D1, ETFB, DCT, CDH3, ID4, CD36, BHLHE41, ADA, A2M, CNN1, MSMB, PCGF2, LGR5,
KLK2, CHRDL1, DRC9, HYAL1, PLPP3, KRT15, EPCAM, SINHCAF, LGALS3, NDRG1, GPC3, OSR2, PRKCQ, FASN, RAPGEF5, CFB, NMB, MUC2, MMP11, DPP4, JARID2, ODC1, JAK1, NSDHL, DDAH2,
ST18, TXNL4B, PALMD, PAGE4, ANPEP, CCNB1IP1, CIB2, LGALS13, LGMN, COG7, ABHD17A, P2RY14, HOXD1, EZR, PPL, SRRM1, POLB, TSPAN15, CAV1, IL1RN, MCM6, HAT1, CDH5, DES, EPS8L1,
HIC2, TSPAN1, PLA1A, ZNF331, COBLL1, CD248, PDE9A, FKBP1B, PPP2R5A, NQO1, GYPC, CLEC3B, SERINC5, MYO5C, MX1, TCF25, APOC2, PRPS1, ADAP1, HGD, DHDDS, ROBO1, AOC3, PLN, DMBT1

Decreased expression (249):
SIRT3, GNAS, MAP7, IKBKE, ASCL1, MICAL2, INHBA, XIC, GGH, SYT1, PXDN, CXCL10, ZNF281, FAM30A, DKK1, SNAP25, HMGCS2, ALCAM, BEX3, GSTM3, FBP1, GPI, RB1, QPRT, CRK,
FAM120A, CD163, SEL1L3, LMO3, IRX5, CCN2, BASP1, FEZ1, MAGEA3, ADI1, PBX3, VSIG4, CTSZ, ENC1, PAK1, ADGRE1, MT1H, C1RL, CTSS, NFATC3, TPBG, PDGFC, CCNA2, NTRK2, PRDX1,
PDP1, CYP27B1, SLC26A2, MLLT3, NPR3, ALG8, SLC2A5, MCL1, WIF1, PHACTR2, CCND2, CDC42EP3, WIPI1, APOD, PLXNC1, BCAT1, RBM34, NOTCH2, CD59, SLC39A6, PCSK1, GBP2, CDK5R1, PAWR, AMIGO2,
NKX2-1, ABAT, ITPRID2, CHGB, IFI30, TAGLN, GNAO1, ANXA6, MT2A, PALLD, BEX1, RSF1, KRT7, CRHBP, THOC2, HOXC6, TSFM, SC5D, SCAF4, CHRM3, DCAF10, SFTPB, GPM6A, ARMCX3, GAD1,
CDA, MERTK, CELF2, HOPX, ANOS1, PGGHG, MT1HL1, IFI44L, ZMAT3, LOXL1, CLNS1A, ATP8B1, RGS17, ITGBL1, TTBK2, USP32P2, LAPTM4B, IVD, DKK3, BMAL1, ATP8A1, USP2, NTM, CGRRF1, TFEC,
CXCL9, MNAT1, YTHDF1, BST2, SCRG1, CASP10, INPP4B, CXCL11, FNDC3A, STAB1, SELL, CXCL14, RBM26, ZNF711, ABHD3, CGA, BGN, PLEKHB1, ETNPPL, LRRFIP1, GPR171, DDX21, SCG5, CHRNA1, PIAS3,
FZD2, TNIK, SCPEP1, CALB1, SGCB, HLA-DRA, JMJD6, NBPF10, FST, SIX1, RIC8A, GUSBP3, GLRB, RGS1, APBB2, SLIT2, SIPA1L1, CD9, DCHS1, LPIN1, CXCL12, LDHA, RPRD1A, SYNC, HAS2,
CXCR4, IL18, PRKCZ, SPIN1, PLAU, CXCL13, MYO7A, GLIPR1, EIF4G3, CKAP4, UGT2B17, ATP8B4, PTGIS, MT1E, INPPL1, NOVA1, WARS1, IL6ST, FBN2, RAB14, ACOX1, SFRP4, MN1, MCTP2, COL8A1,
SLC15A2, SUCLG2, NOTCH2NLA, GBP1, RHOBTB3, GOLT1B, SGCG, HEXB, DNAJC6, SLC20A1, FSTL1, ACOT9, MAMLD1, GLS, LGALS3BP, GOLM1, VEGFC, NACC2, ATP5IF1, PAM, FAM3C, ENPP1, OGT, DTNA, KCTD5,
SPATA20, ANGPT1, DPYSL3, CADM1, FAM222B, NFIB, MRGBP, FBN1, SCGB2A2, SH3GL2, PRELID3B, MTM1, SOX10, CLSTN2, KRT5, ANKRD36, LAPTM5, CSNK1A1, SMURF2, CHI3L1, ABHD18, LRRN3, MICB, PADI4
